Organism: Mus musculus
Source: Enrichr library SysMyo Muscle Gene Sets
Set type: genes differentially expressed in disease samples or models against controls
Resource: http://sys-myo.rhcloud.com/

Up-regulated or higher (107):
- Serpina3n (serine (or cysteine) peptidase inhibitor, clade A, member 3N)
- Chrnb1 (cholinergic receptor nicotinic beta 1 subunit)
- Zfp422 (zinc finger protein 422)
- Usp25 (ubiquitin specific peptidase 25)
- Dynlt3 (dynein light chain Tctex-type 3)
- Tcn2 (transcobalamin 2)
- Chic2 (cysteine-rich hydrophobic domain 2)
- Spp1 (secreted phosphoprotein 1)
- Dock7 (dedicator of cytokinesis 7)
- Mafb (MAF bZIP transcription factor B)
- Wdfy1 (WD repeat and FYVE domain containing 1)
- Orai1 (ORAI calcium release-activated calcium modulator 1)
- Atp11c (ATPase, class VI, type 11C)
- Ccnl2 (cyclin L2)
- Pgm5 (phosphoglucomutase 5)
- Atp5mj (ATP synthase membrane subunit j)
- Ctla2b (cytotoxic T lymphocyte-associated protein 2 beta)
- Alox5ap (arachidonate 5-lipoxygenase activating protein)
- Glul (glutamate-ammonia ligase)
- Zmym5 (zinc finger, MYM-type 5)
- Hectd1 (HECT domain E3 ubiquitin protein ligase 1)
- Bin3 (bridging integrator 3)
- Klhl28 (kelch-like 28)
- Pttg1ip (pituitary tumor-transforming 1 interacting protein)
- Fbxo32 (F-box protein 32)
- Sln (sarcolipin)
- Myh8 (myosin, heavy polypeptide 8, skeletal muscle, perinatal)
- Tmem43 (transmembrane protein 43)
- Tep1 (telomerase associated protein 1)
- Ptar1 (protein prenyltransferase alpha subunit repeat containing 1)
- Slc38a6 (solute carrier family 38, member 6)
- Gmfg-ps (glia maturation factor, gamma, pseudogene)
- Ctss (cathepsin S)
- Egf (epidermal growth factor)
- Syncrip (synaptotagmin binding, cytoplasmic RNA interacting protein)
- Psmg4 (proteasome (prosome, macropain) assembly chaperone 4)
- Clpx (caseinolytic mitochondrial matrix peptidase chaperone subunit)
- Eda2r (ectodysplasin A2 receptor)
- Hdlbp (high density lipoprotein (HDL) binding protein)
- Smc1a (structural maintenance of chromosomes 1A)
- Fgl2 (fibrinogen-like protein 2)
- Ms4a6d (membrane-spanning 4-domains, subfamily A, member 6D)
- Nav3 (neuron navigator 3)
- Cd300lb (CD300 molecule like family member B)
- 1810014B01Rik (RIKEN cDNA 1810014B01 gene)
- Pkp4 (plakophilin 4)
- Micu2 (mitochondrial calcium uptake 2)
- Ywhab (tyrosine 3-monooxygenase/tryptophan 5-monooxygenase activation protein, beta polypeptide)
- Ccng2 (cyclin G2)
- Pdpk1 (3-phosphoinositide dependent protein kinase 1)
- Acox1 (acyl-Coenzyme A oxidase 1, palmitoyl)
- Fbp2 (fructose bisphosphatase 2)
- Ccl6 (C-C motif chemokine ligand 6)
- Acaa1a (acetyl-Coenzyme A acyltransferase 1A)
- Clk4 (CDC like kinase 4)
- Maged2 (MAGE family member D2)
- Bmpr2 (bone morphogenetic protein receptor type 2)
- 4930429F24Rik (RIKEN cDNA 4930429F24 gene)
- Snhg12 (small nucleolar RNA host gene 12)
- S100a4 (S100 calcium binding protein A4)
- Map3k3 (mitogen-activated protein kinase kinase kinase 3)
- Slc25a45 (solute carrier family 25, member 45)
- Ccdc134 (coiled-coil domain containing 134)
- Sertad3 (SERTA domain containing 3)
- Nnt (nicotinamide nucleotide transhydrogenase)
- Cert1 (ceramide transporter 1)
- Myl4 (myosin, light polypeptide 4)
- Smarcd2 (SWI/SNF related BAF chromatin remodeling complex subunit D2)
- Pomp (proteasome maturation protein)
- Ctla2a (cytotoxic T lymphocyte-associated protein 2 alpha)
- Mt2 (metallothionein 2)
- Slc12a2 (solute carrier family 12, member 2)
- Slc35f5 (solute carrier family 35, member F5)
- Cap1 (cyclase associated actin cytoskeleton regulatory protein 1)
- Lpl (lipoprotein lipase)
- Mustn1 (musculoskeletal, embryonic nuclear protein 1)
- Ank3 (ankyrin 3, epithelial)
- Myhas (myosin heavy chain gene antisense RNA)
- Taf15 (TATA-box binding protein associated factor 15)
- Inpp4b (inositol polyphosphate-4-phosphatase, type II)
- Dnpep (aspartyl aminopeptidase)
- Lrrn1 (leucine rich repeat protein 1, neuronal)
- Rbbp7 (retinoblastoma binding protein 7, chromatin remodeling factor)
- Nr2c2 (nuclear receptor subfamily 2, group C, member 2)
- Mpeg1 (macrophage expressed gene 1)
- Fam76b (family with sequence similarity 76, member B)
- Malat1 (metastasis associated lung adenocarcinoma transcript 1 (non-coding RNA))
- Anxa4 (annexin A4)
- Myo5a (myosin VA)
- Shtn1 (shootin 1)
- Cd68 (CD68 antigen)
- Tmem50a (transmembrane protein 50A)
- Bach1 (BTB and CNC homology 1, basic leucine zipper transcription factor 1)
- Snx17 (sorting nexin 17)
- Itsn2 (intersectin 2)
- Cirbp (cold inducible RNA binding protein)
- Max (Max protein)
- Snai3 (snail family zinc finger 3)
- Ankrd1 (ankyrin repeat domain 1)
- Cd14 (CD14 antigen)
- Alad (aminolevulinate, delta-, dehydratase)
- Fcgr1 (Fc receptor, IgG, high affinity I)
- Fndc3c1 (fibronectin type III domain containing 3C1)
- Lgals3 (lectin, galactose binding, soluble 3)
- Abca1 (ATP-binding cassette, sub-family A member 1)
- Hck (Hck proto-oncogene, Src family tyrosine kinase)
- Faap20 (Fanconi anemia core complex associated protein 20)

Set: MGS869 Murine age3wk gastroc mdx v WT E-MEXP-1623
Study: E-MEXP-1623
